Gene list: CPC004 HCC515 24H-protriptyline hydrochloride-10.0
Species: Homo sapiens
Database: Enrichr library LINCS L1000 Chem Pert
Set type: genes differentially expressed after treatment with a drug or compound
Resource: https://clue.io/

Up-regulated or higher (107):
ENPP1, OR10J1, LSM14A, MIS18A, C1QA, SRCAP, VPS26C, ABCB6, ITGA2, ORC1, TCF12, PPIL2, KATNA1, TNK2, GNRHR, NR0B1, TCTN1, ALMS1, NCR1, CDC14B, NFYA, HTR5A, MYCBP2, ITGA8, CPD,
PGAM1, CCKAR, AASS, PEBP1, PSORS1C2, CCDC30, CCND2, CHRDL1, ZNF329, ST6GAL1, CRBN, BFSP1, ERG, KLHL9, HNRNPH2, ABI2, MARS1, HLA-DRA, KCNMA1, POLR2I, CEP76, ARIH1, ADCY9, PRNP, HAB1,
KRT34, DEFB1, NAXD, TGFB3, PCBD1, IFT122, SOS2, DMWD, EP400, PLCE1, KLC2, TBC1D1, APOOL, TXNRD1, ASIC2, MAP3K3, YME1L1, MAP3K7, ZWILCH, DGKE, NR0B2, FAM234B, GNB5, NPRL3, APEH,
APMAP, PIN1P1, CPSF4, WASHC3, PNP, HAUS5, EI24, IFNA2, INTS9, ITGA4, CAPRIN1, MAN2B1, PAIP1, GGCX, TJAP1, BAG3, SNX11, CLCNKB, LOC644450, ING1, KDM3A, ATP6V0E1, PPP1R14B, NOTCH1, C2CD5,
DLD, ITPKC, ICAM2, MAPKBP1, ATP2A3, CD163, NRP2

Down-regulated or lower (44):
- ATRX (ATRX chromatin remodeler)
- HESX1 (HESX homeobox 1)
- BLOC1S1 (biogenesis of lysosomal organelles complex 1 subunit 1)
- BAIAP2 (BAR/IMD domain containing adaptor protein 2)
- CREBZF (CREB/ATF bZIP transcription factor)
- ANO2 (anoctamin 2)
- FAM50A (family with sequence similarity 50 member A)
- EHD1 (EH domain containing 1)
- AP1M2 (adaptor related protein complex 1 subunit mu 2)
- RFNG (RFNG O-fucosylpeptide 3-beta-N-acetylglucosaminyltransferase)
- NXT1 (nuclear transport factor 2 like export factor 1)
- ARFRP1 (ARF related protein 1)
- CCR2 (C-C motif chemokine receptor 2)
- CD81 (CD81 molecule)
- ZNF287 (zinc finger protein 287)
- ADAMTS2 (ADAM metallopeptidase with thrombospondin type 1 motif 2)
- WDR83OS (WD repeat domain 83 opposite strand)
- CASP10 (caspase 10)
- ACSBG1 (acyl-CoA synthetase bubblegum family member 1)
- ADCK2 (aarF domain containing kinase 2)
- RASGRF1 (Ras protein specific guanine nucleotide releasing factor 1)
- H2BC8 (H2B clustered histone 8)
- CLN3 (CLN3 lysosomal/endosomal transmembrane protein, battenin)
- CLDN7 (claudin 7)
- HCN2 (hyperpolarization activated cyclic nucleotide gated potassium and sodium channel 2)
- ZNF862 (zinc finger protein 862)
- CPNE6 (copine 6)
- CD33 (CD33 molecule)
- BLNK (B cell linker)
- GTPBP4 (GTP binding protein 4)
- ARMC9 (armadillo repeat containing 9)
- GPATCH8 (G-patch domain containing 8)
- AKR1C1 (aldo-keto reductase family 1 member C1)
- ASF1A (anti-silencing function 1A histone chaperone)
- CASKIN2 (CASK interacting protein 2)
- F11R (F11 receptor)
- AKAP13 (A-kinase anchoring protein 13)
- AP3S2 (adaptor related protein complex 3 subunit sigma 2)
- PPID (peptidylprolyl isomerase D)
- EVX1 (even-skipped homeobox 1)
- AQP1 (aquaporin 1 (Colton blood group))
- CRB1 (crumbs cell polarity complex component 1)
- AOX1 (aldehyde oxidase 1)
- EP300 (EP300 lysine acetyltransferase)
